CPC006 U937 6H-mw-ras12-10.0
Homo sapiens, Enrichr library LINCS L1000 Chem Pert

Set type: genes differentially expressed after treatment with a drug or compound
Resource: https://clue.io/

Up-regulated or higher (122):
AASS ABCD3 ABI2 ABR ADCYAP1 ADH5 ADRA2A AKAP8L AKAP9 ANKRD12 ANXA2P2 ARHGAP19 ARHGAP22 ATXN10 BATF BAX BIRC3 BTBD7 BTD CAPRIN1 CCKAR CCL2 CCND2 CD164 CEP72
CEP76 COA1 COPS7B COPZ1 COPZ2 CPD CRBN CREB1 CYLD DCAF11 DDX31 DICER1 DSG2 DTL DYRK1B EDEM1 EID1 FOXC2 FOXM1 FSD1 GCLC GRIN1 GRM4 HAVCR1 HNRNPH2
HOMER2 HSP90B1 HSPG2 HSPH1 HUNK HUS1 IFNGR1 IFRD1 IGF2R IGFALS IGHM IPPK KATNA1 KCNA10 KCNA2 KHDRBS1 KHDRBS2 KIF18B KRT18 KRT38 KRT6A LAMA1 LILRA6 LONP2 LRTM1
MAB21L1 MAPRE3 MELK MLEC MPP3 MPZL1 NASP NUCB1 P2RX5 P2RY2 PAX4 PHC1 PHGDH PLA2G2E PLCE1 PPFIBP2 PPIA PRKCI PRR14 PTK2B RAB3GAP2 RELB RFC5 RGS9 SFRP1
SHTN1 SMYD3 SYNRG SYTL2 TAF4 TANC2 TBC1D1 TCF3 TCP11L1 TEAD3 TIMP3 TNK2 TRIM13 USP15 USP7 WFDC8 XK ZKSCAN4 ZNF586 ZWILCH ZWINT ZXDB

Down-regulated or lower (88):
- ABLIM1 (actin binding LIM protein 1)
- ACAT1 (acetyl-CoA acetyltransferase 1)
- ACYP2 (acylphosphatase 2)
- ADAM22 (ADAM metallopeptidase domain 22)
- ADCY2 (adenylate cyclase 2)
- ADPRH (ADP-ribosylarginine hydrolase)
- AMBN (ameloblastin)
- AOX1 (aldehyde oxidase 1)
- ARRB2 (arrestin beta 2)
- ATP2B3 (ATPase plasma membrane Ca2+ transporting 3)
- ATP5PO (ATP synthase peripheral stalk subunit OSCP)
- ATXN7L1 (ataxin 7 like 1)
- BABAM2 (BRISC and BRCA1 A complex member 2)
- BECN1 (beclin 1)
- BHLHE40 (basic helix-loop-helix family member e40)
- BMP3 (bone morphogenetic protein 3)
- BNIP3L (BCL2 interacting protein 3 like)
- C2 (complement C2)
- CA4 (carbonic anhydrase 4)
- CA5BP1 (carbonic anhydrase 5B pseudogene 1)
- CACNA1E (calcium voltage-gated channel subunit alpha1 E)
- CACNB1 (calcium voltage-gated channel auxiliary subunit beta 1)
- CASP6 (caspase 6)
- CAST (calpastatin)
- CCN2 (cellular communication network factor 2)
- CCT8 (chaperonin containing TCP1 subunit 8)
- CD68 (CD68 molecule)
- CDKN2A (cyclin dependent kinase inhibitor 2A)
- CEBPE (CCAAT enhancer binding protein epsilon)
- CEP135 (centrosomal protein 135)
- CHEK2 (checkpoint kinase 2)
- CHN2 (chimerin 2)
- CHTOP (chromatin target of PRMT1)
- CIAO1 (cytosolic iron-sulfur assembly component 1)
- CIB2 (calcium and integrin binding family member 2)
- COL18A1 (collagen type XVIII alpha 1 chain)
- COX15 (cytochrome c oxidase assembly factor COX15)
- CPNE6 (copine 6)
- CRYZL1 (crystallin zeta like 1)
- CYP3A43 (cytochrome P450 family 3 subfamily A member 43)
- DAP (death associated protein)
- DHRS2 (dehydrogenase/reductase 2)
- DLGAP1 (DLG associated protein 1)
- DOC2B (double C2 domain beta)
- DPP6 (dipeptidyl peptidase like 6)
- ELP5 (elongator acetyltransferase complex subunit 5)
- EPHX2 (epoxide hydrolase 2)
- ERN1 (endoplasmic reticulum to nucleus signaling 1)
- ETF1 (eukaryotic translation termination factor 1)
- EVL (Enah/Vasp-like)
- EXTL1 (exostosin like glycosyltransferase 1)
- FBN1 (fibrillin 1)
- FBXW4P1 (F-box and WD repeat domain containing 4 pseudogene 1)
- FKBP4 (FKBP prolyl isomerase 4)
- FOXG1 (forkhead box G1)
- GABRA4 (gamma-aminobutyric acid type A receptor subunit alpha4)
- GATA3 (GATA binding protein 3)
- GDPD5 (glycerophosphodiester phosphodiesterase domain containing 5)
- GNPTAB (N-acetylglucosamine-1-phosphate transferase subunits alpha and beta)
- GZMB (granzyme B)
- HAND2 (heart and neural crest derivatives expressed 2)
- HDAC6 (histone deacetylase 6)
- HIKESHI (heat shock protein nuclear import factor hikeshi)
- HLA-DPA1 (major histocompatibility complex, class II, DP alpha 1)
- HSD17B12 (hydroxysteroid 17-beta dehydrogenase 12)
- ICAM3 (intercellular adhesion molecule 3)
- IER3 (immediate early response 3)
- LAMB4 (laminin subunit beta 4)
- LPGAT1 (lysophosphatidylglycerol acyltransferase 1)
- MIR9-1HG (MIR9-1 host gene)
- NQO2 (N-ribosyldihydronicotinamide:quinone dehydrogenase 2)
- NRF1 (nuclear respiratory factor 1)
- OPLAH (5-oxoprolinase, ATP-hydrolysing)
- PAX8 (paired box 8)
- PTK2 (protein tyrosine kinase 2)
- QTGAL (queuosine-tRNA galactosyltransferase)
- RLBP1 (retinaldehyde binding protein 1)
- SCP2 (sterol carrier protein 2)
- SLC35F6 (solute carrier family 35 member F6)
- SMNDC1 (survival motor neuron domain containing 1)
- TNFRSF4 (TNF receptor superfamily member 4)
- TOP2A (DNA topoisomerase II alpha)
- TRIB1 (tribbles pseudokinase 1)
- TSR3 (TSR3 ribosome maturation factor)
- UBE2J1 (ubiquitin conjugating enzyme E2 J1)
- XBP1 (X-box binding protein 1)
- ZNF451 (zinc finger protein 451)
- ZNF862 (zinc finger protein 862)
